Gene set: Interleukin-1B_human_myometrium_GSE68171_ligand:241
Species: Homo sapiens
Database: Enrichr library Ligand Perturbations from GEO
Study: GSE68171
Set type: genes differentially expressed after treatment with a ligand
Resource: http://www.ncbi.nlm.nih.gov/geo/

Up-regulated or higher (362):
A4GALT, ABI3BP, ACKR3, ACKR4, ACSL4, ADAMTS9, ADGRD1, ADGRF3, ADPRS, ALDH1A3, AMIGO2, AMPD3, ANKRD36, ANKRD36B, APOBEC3G, APOL2, APOO, ARFGAP3, ATP2B1, BBLN, BCL2A1, BDKRB1, BDKRB2, BID, BIRC3,
BMP2, BMPER, BTG3, BTN2A1, C11orf96, C1QTNF1, CASTOR1, CBR3, CCL11, CCL2, CCL20, CCL5, CCL7, CCL8, CCND3, CD274, CD38, CD82, CDC42EP2, CDK6, CFLAR, CLDN1, CLIC6, CMPK2, CPEB4,
CREB3L2, CREB5, CRISPLD2, CSF1, CSF3, CTSS, CX3CL1, CXCL1, CXCL10, CXCL11, CXCL2, CXCL3, CXCL5, CXCL6, CXCL8, CYLD, CYP27B1, CYP7B1, DENND5A, DGKI, DIO2, DNAJA1, DNAJB9, DNER, DTX2,
DUSP1, DUSP10, EAF1, EDNRB, EGFR, EHD1, ELOVL7, ENC1, EPG5, EPSTI1, EREG, ESM1, ETS1, ETV7, EVA1A, FGF10, FHOD3, FLJ27255, FMNL3, FRMD4A, FST, G0S2, GBP2, GBP3, GBP4,
GCH1, GEM, GFPT2, GK, GNA15, GPC4, GPRC5B, GRPEL1, GTPBP1, HAS2, HBEGF, HERC5, HILPDA, HIPK2, HIVEP2, HIVEP3, HK2, HMGA2, HSD11B1, HSPA1A, HSPA1B, ICAM1, ICOSLG, IDO1, IER3,
IFI35, IFI44, IFI44L, IFIH1, IFIT1, IFIT2, IFIT3, IFIT5, IFNAR2, IFNGR2, IL11, IL15RA, IL1A, IL1B, IL1RN, IL23A, IL24, IL32, IL33, IL6, IL7R, INHBA, IRAK2, IRAK3, ISG15,
ISG20, ITGB8, ITPRIP, JAM2, JARID2, JMJD6, JUN, KIAA1217, KRT34, KSR1, KYNU, LGI2, LHFPL2, LIF, LIPG, LPXN, LRIG1, LYRM4, MAFG, MAMLD1, MAP2, MAP2K3, MAP3K5, MAP3K8, MARCHF3,
MCC, MFSD2A, MGLL, MIR147B, MIR155HG, MIR711, MMP1, MMP10, MSC, MT1A, MT1DP, MT1G, MT1L, MT1M, MT1X, MTSS1, MX1, MX2, MYB, MYO10, NAB1, NAV3, NCEH1, NCR3LG1, NDNF,
NFKB1, NFKB2, NFKBIA, NFKBIZ, NGF, NINJ1, NKX3-1, NPAS2, NR4A2, NR4A3, NRG1, NRP2, NRXN3, OAS1, OAS2, OAS3, OASL, OLR1, OSGIN2, PALM2AKAP2, PANX1, PAPPA-AS1, PARP12, PARP14, PDCD1LG2,
PDLIM4, PDZRN3, PFKFB3, PFKFB4, PGM2L1, PHACTR1, PID1, PIK3CD, PIM2, PLA2G4A, PLAUR, PLPP3, PLSCR1, PNP, PNPLA8, POPDC2, POU2F2, PPP3CC, PSTPIP2, PTGES, PTGS2, PTHLH, PTX3, PWWP3B, RASSF8,
RCAN1, REL, RELA, RELB, RIGI, RIPK2, RNF144B, RNF19B, RSAD2, RSPO3, RTP4, S100A3, SAMD4A, SAMD9, SAMD9L, SAT1, SDC4, SEC14L2, SEMA6A, SERPINB2, SERPINB8, SERPINE1, SERTAD3, SFRP4, SHFL,
SIRPA, SLC16A1, SLC16A6, SLC19A2, SLC22A3, SLC25A28, SLC25A37, SLC2A1, SLC39A14, SLC39A8, SLC41A2, SLC43A3, SLC7A1, SLC7A2, SLCO3A1, SMOX, SNAI1, SNORA21, SNORA3B, SNORD114-3, SNORD13P1, SNORD4A, SP110, SPECC1L-ADORA2A, SPINK6,
SPRY2, SPSB1, SQOR, SRGN, ST3GAL1, STARD13, STAT5A, STC1, STK40, SUSD6, TAP1, TAP2, TAPBP, TBC1D1, TBX3, TCIM, TFPI2, TLCD1, TM4SF1, TMEM106A, TMEM170A, TMEM171, TMEM217, TMEM63B, TNFAIP1,
TNFAIP2, TNFAIP3, TNFAIP6, TNFAIP8, TNFRSF11B, TNFRSF1B, TNFSF10, TNFSF13B, TNFSF15, TNFSF18, TNIP1, TNIP3, TRAF1, TRAF3IP2, TRIM21, TRIM25, TRPA1, TSKU, TSPAN2, UBE2E1, UCN2, UGP2, USP12, USP18, USP41P,
UXS1, VCAM1, VTRNA1-3, WNT5A, WTAP, YPEL2, YRDC, ZC3H12A, ZC3H12C, ZC3HAV1, ZCCHC2, ZNFX1

Down-regulated or lower (238):
ABCA6, ABCA9, ABHD10, ACAA2, ACSS3, ACVR2A, ADAMTS1, ADH1B, AGL, AGPS, AHNAK2, ALDH1A1, ALKBH8, AMOT, AMZ2P1, ANGPTL2, ANKMY2, ANKRD28, ARF2P, ARHGAP18, ARHGAP5-AS1, ARHGEF3, ASF1A, BAMBI, BTG2,
C20orf96, C2CD5, CABLES1, CALHM2, CAMK2D, CASP6, CC2D2A, CCDC102B, CCDC14, CCNB2, CDCA7L, CDH6, CDIN1, CEP126, CHN2, CHRM2, CLASP2, CMKLR2, CNKSR3, CROT, CRYZ, CTPS2, CYP2R1, CYP2U1, CYRIA,
DAPK1, DCLRE1A, DDIT3, DEFB109B, DEPP1, DEPTOR, DKK1, DOCK11, DSCC1, E2F7, EEIG2, EFCAB7, EGR1, EHBP1, EIF2AK4, ELAC1, ELP4, ETV1, F2R, F2RL2, FAXDC2, FBXO32, FGF9, FJX1, FLRT3,
FPGT-TNNI3K, FYCO1, GOLGA6B, GOLGA6C, GPAM, GPCPD1, GRIK2, GTF2A1L, GULP1, H1-1, H1-4, HEG1, HIBCH, HLTF, HOXA11, HSD17B11, HSDL2, HSPA4L, HTR2B, IDH1, IFT81, IFTAP, IL7, IRAG1, IRAK4,
ITPRID2, JAZF1, JRKL, KCND2, KIF26B, KLHL4, LMBRD1, LMO3, LMO7, LMOD1, LNX2, LOC100134822, LOC339803, LRCH2, LRRC37B, LXN, MAPRE2, MBNL2, MCOLN3, MEF2C, METAP1, MINDY2, MIOS, MIR224, MIR99AHG,
MITF, MLPH, MOSPD2, MSH2, MTUS1, NADK2, NCOA2, NEXN, NMT2, NOX4, NR1D2, NR2C1, NR2F2, NREP, NUDT12, OSGEPL1, OSR1, OSR2, OXR1, PARP2, PBX1, PBX3, PCDH18, PDE1A, PDE5A,
PER3, PIK3R1, PLCL1, PLEKHH2, PMP22, PRICKLE1, PRIM1, PRIM2, PRIMPOL, PRKD1, PSPH, PTGER2, PTPN13, RAD51C, RALGPS2, RASL11A, RASSF9, RDH10, RGS2, RHOBTB1, RHOBTB3, RMI1, RUFY3, RUNX1T1, SELENOP,
SERPINB1, SESN3, SETDB2, SH2D4A, SH3D19, SLC20A1, SLC38A1, SLC40A1, SMARCA2, SMIM8, SMPDL3A, SNORD116-14, SNORD116-28, SNORD29, SNX25, SNX30, SOCS2, SSBP2, SSX2IP, ST3GAL5, STARD5, STRBP, SYDE2, TBC1D19, TBC1D2,
TBC1D31, TBC1D4, TIGD2, TMEM131L, TMEM14EP, TMEM200A, TMOD1, TNFRSF19, TNS2, TOX, TRAM2, TRERF1, TRIB2, TRIB3, TRIM59, TRMT61B, TSHZ1, TSPAN5, UACA, VPS37A, VWA8, WDR35, WDR76, ZC2HC1A, ZC3H6,
ZNF184, ZNF260, ZNF287, ZNF33A, ZNF512, ZNF518A, ZNF521, ZNF558, ZNF717, ZNF737, ZNF766, ZNF83, ZSCAN31
